28d NIC
Rattus norvegicus, Enrichr library TG GATES 2020

Set type: genes differentially expressed in rat or human cells and tissues after a compound
Resource: https://toxico.nibiohn.go.jp/english/

Genes (78):
- Ticam1 (TIR domain containing adaptor molecule 1)
- Retsat (retinol saturase)
- Ahctf1 (AT hook containing transcription factor 1)
- Tprn (taperin)
- Plk2 (polo-like kinase 2)
- Angptl4 (angiopoietin-like 4)
- Tomt (transmembrane O-methyltransferase)
- Rnf125 (ring finger protein 125)
- Fam13a (family with sequence similarity 13, member A)
- Prelid2 (PRELI domain containing 2)
- Ptprj (protein tyrosine phosphatase, receptor type, J)
- Atf7ip (activating transcription factor 7 interacting protein)
- Skida1 (SKI/DACH domain containing 1)
- Peli2 (pellino E3 ubiquitin protein ligase family member 2)
- Nedd9 (neural precursor cell expressed, developmentally down-regulated 9)
- Tob2 (transducer of ERBB2, 2)
- Cited2 (Cbp/p300 interacting transactivator with ED-rich tail 2)
- Deptor (DEP domain containing MTOR-interacting protein)
- Tmem150c (transmembrane protein 150C)
- Satb2 (SATB homeobox 2)
- Bambi (BMP and activin membrane-bound inhibitor)
- Tle1 (TLE family member 1, transcriptional corepressor)
- RPS4L
- St3gal1 (ST3 beta-galactoside alpha-2,3-sialyltransferase 1)
- Ppp1r3b (protein phosphatase 1, regulatory subunit 3B)
- Dnajb9 (DnaJ heat shock protein family (Hsp40) member B9)
- Mex3b (mex-3 RNA binding family member B)
- Aldh1a7 (aldehyde dehydrogenase family 1, subfamily A7)
- Ier5 (immediate early response 5)
- Irf2bp2 (interferon regulatory factor 2 binding protein 2)
- Bcl2l11 (Bcl2-like 11)
- Gck (glucokinase)
- Eeig2 (EEIG family member 2)
- Pik3c2g (phosphatidylinositol-4-phosphate 3-kinase, catalytic subunit type 2 gamma)
- Dixdc1 (DIX domain containing 1)
- App (amyloid beta precursor protein)
- Pde4b (phosphodiesterase 4B)
- Usp8 (ubiquitin specific peptidase 8)
- Bcl6 (BCL6, transcription repressor)
- Rps6ka5 (ribosomal protein S6 kinase A5)
- Ppp3r1 (protein phosphatase 3, regulatory subunit B, alpha)
- Rasgef1b (RasGEF domain family, member 1B)
- Ints6 (integrator complex subunit 6)
- Esrrg (estrogen-related receptor gamma)
- Dab1 (DAB adaptor protein 1)
- Ier3 (immediate early response 3)
- Nedd4l (NEDD4 like E3 ubiquitin protein ligase)
- Plcxd2 (phosphatidylinositol-specific phospholipase C, X domain containing 2)
- Ahcyl1 (adenosylhomocysteinase-like 1)
- Akr1d1 (aldo-keto reductase family 1, member D1)
- Sdr42e1 (short chain dehydrogenase/reductase family 42E, member 1)
- Pik3r1 (phosphoinositide-3-kinase regulatory subunit 1)
- Il1r1 (interleukin 1 receptor type 1)
- Proser2 (proline and serine rich 2)
- Slc2a1 (solute carrier family 2 member 1)
- Eprs1 (glutamyl-prolyl-tRNA synthetase 1)
- Mpzl2 (myelin protein zero-like 2)
- Arnt (aryl hydrocarbon receptor nuclear translocator)
- Meis1 (Meis homeobox 1)
- Acsm2 (acyl-CoA synthetase medium-chain family member 2)
- Pnn (pinin, desmosome associated protein)
- Hacl2 (2-hydroxyacyl-CoA lyase 2)
- Gadd45g (growth arrest and DNA-damage-inducible, gamma)
- Hes1 (hes family bHLH transcription factor 1)
- Ip6k2 (inositol hexakisphosphate kinase 2)
- Slc25a25 (solute carrier family 25 member 25)
- Cirbp (cold inducible RNA binding protein)
- Herpud1 (homocysteine inducible ER protein with ubiquitin like domain 1)
- Igf2bp3 (insulin-like growth factor 2 mRNA binding protein 3)
- Zfp217 (zinc finger protein 217)
- Aplp2 (amyloid beta precursor like protein 2)
- Cry2 (cryptochrome circadian regulator 2)
- Bcar3 (BCAR3 adaptor protein, NSP family member)
- Rhpn2 (rhophilin, Rho GTPase binding protein 2)
- Hnf4a (hepatocyte nuclear factor 4, alpha)
- Tnfrsf9 (TNF receptor superfamily member 9)
- Sds (serine dehydratase)
- Rnf6 (ring finger protein 6)
